# Insoluble Proteins Enriched In Hippocampus Of 12 Wk R6/2 Mice Vs WT PMID29166617

Organism: Homo sapiens
Source: Enrichr library HDSigDB Human 2021
Set type: gene signatures collected for Huntington's disease research
Resource: https://www.hdinhd.org/

Genes (209):
OSBP, TRAF3, RPL27A, HSPA8, ERC2, GFAP, DES, PHF3, NACAD, GOT2, SLC25A3, EIF4A1, PABPC1, CCT8, HSP90AB1, RPS3, TLN2, HSPD1, H2AC7, CAMSAP3, SLC25A4, CACNG8, VIM, NUMA1, RAPH1,
HNRNPA1L3, RPS14, VPS13C, UTP14C, SLC4A4, HSP90AA4P, GNAO1, MAP6, DDX39A, SYP, EEF1A1P5, SPTBN4, SFPQ, ACTR1B, MPP2, RPS18, SERBP1, ARGLU1, DMTN, CTNNA2, CCT4, SRGAP2, LARP4B, MDH2, MACROH2A1,
PRRC2A, KIFC3, ATP6V0A1, PKLR, KIF1A, ZBTB47, GNB1, GNAS, MYCBP2, ACTB, AGAP2, HSP90AA1, PABPC1L, CHMP2B, GAPDHS, HSP90AB3P, CCT2, TUBB, INPP5E, MACF1, ALB, PHGDH, PABPC5, TUBAL3, TUBB4A,
TUBA1C, RPL26L1, CIT, CLIP2, OPA1, EIF5AL1, CENPV, ATP1A2, GPM6B, TNIK, CBX5, SOD1, CDC42BPA, NAV1, SLC25A22, SUCLG1, EIF4G1, SPEG, MTCH1, SMARCA2, MAGI3, RIMS1, EIF5A, GNB3, TUBA4A,
ALDOB, SORBS1, BEGAIN, EEF1A1, SMARCC2, RPL17, CEP170B, SYN1, PPP3CA, TUBB2A, ACO2, PGBD5, HNRNPK, SHANK3, H2AC4, RPL26, TUBB2B, H2AC8, SYT7, DDX39B, ALDOA, NID2, ACTG1, TUBA1A, LDHB,
UBA52, TPI1, PHIP, NIPBL, MARS1, EIF4G3, RPL5, GNB2, ATP5F1A, RAPGEF4, PURA, WDR7, OTUD7A, GRIN2A, KIF1C, APBB1IP, HECTD4, RANBP3, RPS27A, KIF1B, VDAC2, EML6, ACTC1, SRGAP3, ATP6V1B2,
NSF, GTPBP4, PABPC3, TMPO, HK2, AP2S1, H2AC12, ZC2HC1A, TRA2A, HNRNPA1, CS, NPM1, HDAC2, HK1, UTP14A, UBB, CRMP1, RBM25, GNL1, DPYSL2, ATP1B1, ADCY9, HNRNPA1L2, WASF1, RAC1,
FLII, BRSK1, ADD3, TUBA1B, KCNQ2, ATP4A, ATP1A3, KIAA1549L, FKBP8, CYFIP2, GNAT2, KCNQ4, CYCS, IDH3B, GAPDH, RAPGEF3, PHLDB1, INPP5J, TLR8, ARHGAP21, HTT, UBC, PGK2, KIF3B, PFKL,
EEF2, MTA2, SRCIN1, EIF5A2, PGK1, GLUL, LRRC7, YWHAB, CAMKV

Study: PMID:29166617
